Gene set: Gabapentin-2500 mg/kg in Water-Rat-Heart-5d
Species: Rattus norvegicus
Database: Enrichr library DrugMatrix
Set type: genes differentially expressed in rat or human cells and tissues after a compound
Resource: https://ntp.niehs.nih.gov/drugmatrix/

Up-regulated or higher (324):
Acadm, Acadvl, Acat1, Acp6, Acta1, Adam15, Adgre5, Adora3, Adprhl1, Afg3l2, Auh, Agrn, Akt2, Alas1, Alpk3, Anxa1, Anxa2, Anxa5, Apobec1, Apol9a, Araf, Arap1, Arhgap21, Atf3, Atp5mc1,
Atp5mc3, Atp5mf, Baz1b, Bola3, Bsg, Bst1, Btbd10, C1qa, C1qc, C20h6orf136, Card19, Casq2, Cav1, Cavin2, Ccl5, Ccng1, Cd74, Cdk1, Cdv3l1, Chchd3, Chkb, Clic5, Clpp, Clybl, Cmbl,
Col4a1, Col4a5, Col6a1, Col6a3, Cope, Cops9, Coq10a, Cox14, Cox17, Cox6a2, Cox7b, Cox8b, Cpeb4, Cpt2, Cs, Csrp3, Cstb, Ctbs, Ctdsp1, Cyb5b, Cyp51, Decr1, Dennd5a, Depp1, Dhrs7c,
Dlat, Dmac1, Dnaaf9, Dnlz, Dusp11, Edf1, Eef1b2, Egln1, Ehd2, Eif3h, Eif4a1, Esam, Etfb, Fabp4, Fahd2a, Fam111a, Fbxw5, Fgf9, Fkbp1a, Flna, Fmc1, Fxyd2, Gclm, Glod5, Gpihbp1,
Grpel1, Gspt1, Habp4, Hadhb, Hcfc1r1, Hdgfl2, Hhatl, Hipk1, Hk1, Hmg20b, Hspa5, Hspa8, Hspb7, Htra1, Htra3, Icam2, Id3, Il2rg, Inpp5a, Ipo7, Irf7, Isyna1, Itgb1bp2, Ivd, Kat2b,
Kcnj8, Kcnt1, Kdelr1, Kgd4, Khdc4, Khk, Pnp, Kmt2b, Lamb1, Lamp1, Laptm4b, Ldhal1, Ldhb, Lgals1, Lgals3, Lgals3bp, Lmcd1, Lmod2, LOC100910973, LOC120101643, Lrp1, Lyz2, Mag, Map2k5, Map4k2,
Mbd3, Mcee, Mcrip2, Mfap5, Mgll, Mgp, Mif, Mmrn2, Mrpl16, Mrpl18, Mrpl3, Mrpl32, Mrpl4, Mrpl42, Mrps14, Mrps15, Mrps25, Mrps9, Myadm, Mybpc3, Myh11, Myh9, Napg, Naxe, Ndufa10l1,
Ndufa3, Ndufa5, Ndufb10, Ndufb7, Ndufb8, Ndufv2, Nlgn2, Nme1, Nol3, Npepl1, Npy, Nrbp1, Nrbp2, Nrep, Obscn, Ola1, Oxa1l, Pan3, Pank4, Park7, Pbld1, Pcca, Pdk1, Pdk4, Pdlim1,
Pdlim3, Penk, Pfdn2, Phlda3, Pkp2, Plat, Plin3, Plpp7, Pmp22, Pnrc2, Podxl, Popdc1, Popdc2, Ppm1a, Ppp1cc, Ppp2ca, Prkra, Prodh1, Prph, Psmb10, Psmb3, Psmb7, Psmc2, Psmc4, Psmd12,
Psmd2, Psme1, Psme4, Ptp4a3, Pum2, Pxdn, Pxmp4, Rab3a, Rangrf, Rarres2, Rbpms, Retsat, Rexo2, Rhoc, Rnaset2, Rnf10, Rnpep, Rock2, Rpl10a, Rpl12, Rpl32, Rpl39, Rps15, Rps3a, Rps6,
Rpsa, RT1-Da, S100a1, S100a4, S100a9, Samm50, Sar1b, Scn7a, Scoc, Selenop, Septin2, Serf2, Serping1, Sert1, Shank3, Slc35f5, Slc4a1ap, Slc4a3, Slc6a8, Smad5, Snn, Snrnp200, Sod2, Sorbs1, Sorbs2,
Sparcl1, Sptbn1, Srsf11, Stard7, Sult1c2a, Tagln, Tagln2, Tarbp2, Tbc1d22b, Tbca, Tgm2, Tgoln2, Timm13, Timm17a, Timp4, Tle5, Tln1, Tmed2, Tmem126a, Tmem14c, Tmem223, Tmem256, Tmem38a, Tmem82, Tnfrsf12a,
Tnni3, Tnni3k, Tns1, Tob2, Tomm22, Tpm1, Tpsb2, Tpt1, Trak2, Trim63, Trim72, Tsc2, Txnip, Tyrobp, Ube2j2, Uqcc2, Uqcrc2, Uqcrh, Vegfa, Vim, Vwf, Ybx1, Ywhah, Zfand6

Down-regulated or lower (275):
Abi3bp, Acaa2, Acadl, Acox1, Acss2, Actn2, Actr10, Adamts1, Agl, Akap17a, Akt1, Amfr, Apoo, Arf4, Arf5, Arl2bp, Asic3, Atic, Atp1b1, Atp5f1a, Atp5f1c, Atp5pb, Atp6v1c1, Babam2, Bcas2,
Bckdhb, Bri3, Btbd1, Bud31, Bzw2, C17h6orf62-ps1, C1qbp, Cacna2d1, Calm3, Capn15, Cavin1, Cavin3, Ccn2, Ccnd2, Cd1d1, Cd63, Cdc42, Cdc50a, Cfl1, Chst10, Churc1, Ciao2b, Ciapin1, Cidea, Cisd1,
Ckap5, Ckm, Clp1, Clpx, Cltc, Coa5, Cops4, Cox10, Cox5a, Cox7a2l, Cpd, Cpne3, Cpt1b, Cul3, Cxxc5, Cycs, Cyp4b1, Dcn, Dcun1d5, Ddi2, Ddit4l, Ddx6, Dlc1, Doc2g, Dpm2,
Dsp, Dusp2, Dusp3, Dusp7, Dynll1, Echs1, Eef1g, Eif5, Fat1, Fbxo9, Fech, Fhl1, Fhl2, Fitm2, Fos, Fth1, Fyttd1, G3bp2, Gbe1, Gja1, Gpc1, Gstp1, Guk1, Gyg1, Hand1,
Hbs1l, Hibadh, Hmga2, Hmgn3, Hnrnpk, Hopx, Hrg, Hspb3, Hspb6, Hspb8, Hspe1, Igfbp5, Ilk, Inhbe, Ino80c, Irf2bpl, Isg20l1, Kansl2, Kcna2, Kiaa1191, Klhl41, Krcc1, Ldb3, Ldha, Lman1,
LOC120102456, LOC685548, LOC690109, Lrrfip1, Lrrfip2, Lsm5, Lypla2, Macrod1, Map2k1, Mdfic, Mdh2, Med1, Mef2a, Mgat3, Mlip, Mpc1, Mrfap1, Mrpl15, Mrpl17, Mrpl41, Mrps16, Mrps30, Mrps35, Mrps7, Msl2,
Mtres1, Mylk3, Napa, Ncoa1, Ndufaf8, Ndufb5, Ndufs2, Nek7, Nek9, Nexn, Nipsnap1, Nme2, Nptxr, Optn, Osbpl9, Pabir1, Pacc1, Pacsin2, Palm2akap2, Pcbp1, Pde4dip, Pdia3, Pdk2, Pdp1, Pecr,
Perp, Pgap6, Pgk1, Pitpnb, Pklr, Plec, Plod2, Plpbp, Plpp3, Pmpca, Pnpla2, Ppp1r3c, Psma6, Psmc5, Psmd6, Ptpn11, Pts, Qki, Rab6a, Ran, Rbpms2, Rere, Rgs5, Rheb, Rhot1,
Rpl10, Rpl21, Rpl23, Rpl29, Rpl6, Rps10, Rps11, Rps19, Rps20, Rps8, Rrad, Rrp7a, Rufy1, S100a16, Sae1, Sarnp, Scn4a, Sdhd, Sec11a, Secisbp2l, Sh3bgr, Slc25a3, Slc25a4, Slc38a2, Smpd1,
Sms, Snrnp27, Snw1, Sod1, Sparc, Spink8, Spop, Srsf5, Stat3, Dst, Swi5, Sypl1, Tacr1, Tceal8, Tcf4, Tcp1, Thada, Timm10, Timm8a1, Tmed4, Tmem11, Tmem147, Tmem175, Tmem50b, Tnfsf12,
Tor1aip1, Trappc2l, Trappc6a, Tsc22d4, Tspan3, Ttn, Txn1, Ube2b, Ube2g1, Ube2g2, Ube2z, Ubl3, Uckl1, Usp28, Vdac2, Vdac3, Vegfb, Vtn, Wdr1, Wdr13, Wdr37, Wsb2, Ybx3, Zeb1, Zfp330
